# Insulin-Stimulated Proteolytic Expenditure Uptake GSE134846 1

Organism: Mus musculus
Source: Enrichr library RNAseq Automatic GEO Signatures Mouse
Set type: genes differentially expressed between conditions of a GEO RNA-seq study

Up-regulated or higher (250):
Svep1, Postn, Pth1r, Slitrk4, Adamts12, Cd72, Dnah2, Dlec1, Lhfpl2, Vsir, Gramd1c, Chrdl1, Atp2b4, Fhl2, Epb41l1, Ptprc, Cgnl1, Kctd12b, Myo1g, Gm3755, Mki67, Rtl1, Rin2, Pik3cg, Akt1,
Aspm, Abhd18, H2ac11, Ifnar2, Ptpre, Socs3, H2-T23, C1qtnf1, Hhip, Tap1, Tenm4, Gng2, Tspan18, Akap5, Acoxl, Ets1, Plat, Cxcl11, Pf4, Atp1b4, Ckb, Npr3, Edem1, Myh3, St3gal4,
Nedd9, Mgat5, Ikzf1, Arsg, Ccl24, Idh2, Olfml2b, Arpc1b, Tlcd1, Ppp1r3d, Col3a1, Frem2, Gas7, Stc2, Gm12185, Adamts8, 4930444P10Rik, Cyp2f2, Il10rb, Sgo2a, Spata13, Maged1, Igfals, Smoc1, Pm20d2,
Dennd5a, Sh3rf2, Ppm1m, Ebf2, Akr1b8, Kcnab2, Fam117a, Prelid2, Tmem164, Casq2, Bbc3, Shisa5, Ect2, Apln, Marcks, Hgf, Slc4a1, Dipk2a, Mcm6, Elf5, Tnnc1, Lyz2, Unc13d, Angptl2, Ifi209,
Casp1, Aspscr1, Endod1, AC152063.15, Lpp, Cntnap2, Myl4, AIM1, Galnt6, Slc43a2, Mfsd12, Traf3ip3, Lpar4, Col14a1, Sp140, Ube2l6, Acp5, Pxdn, Cmtm6, Ttc39b, Kcng2, Rpl3, Atp2a3, Efhd1, Chd3,
Gm12250, Sntb1, Mrc1, Slfn8, Gale, Cul7, Iigp1c, Rnf144a, Sec61a1, Gm12896, Adcy7, Aqp9, Tbc1d4, Stum, H2bc8, Adamts16, Spn, Gbp3, Sulf2, Nrp2, Lrrc25, Rflnb, Ckap2, Coro1a, Gm14444,
Ankrd50, Idnk, H2-Q4, Sel1l3, Rasal3, H2ac15, Ppp1r27, Opn3, Lama4, Gm8116, Bok, Nrn1, Pdgfc, Slc25a45, Cd68, Ccdc80, Tgfbr2, Mpeg1, Grn, Gm3055, Aacs, Spns3, Irx5, C3, Ccnd1,
Lipg, Fads1, Loxl1, Adgre1, Pik3ap1, Tent5a, Sh2d4b, H3c1, Ms4a1, Gxylt2, Rigi, Ralb, Nos2, Fstl1, Ltbp2, Plekha7, Gas6, Slc39a12, Socs2, Esr1, Ngfr, Pltp, Zbp1, Mmp14, Stambpl1,
Neu2, Arsb, Igfbp7, Ehd2, H1f1, Fbn1, Cotl1, Lig1, Gstt3, Ttyh2, Rnf180, H2-DMb1, Prn, Glb1, Snx7, Tgfb3, Rtp4, Ccr2, Cnn2, Hk3, Tnni1, Arhgap9, Fam217b, Cd274, Rgl1,
Shox2, Acsf2, Irgm2, B3gnt5, Igfbp2, Rgs3, Poln, Nfam1, Sardh, Mup10, Scn3b, Reg2, Top2a, H2bc12, Cd300ld5, Cp, Rp1, H1f5, Rab34, Grin2a, Cdk6, Zswim5, St6galnac4, Arhgap18, Cfl1

Down-regulated or lower (250):
1700001O22Rik 5031439G07Rik 6030458C11Rik 9330159F19Rik Abcg2 Acsl3 Acsl4 Actr3b Adi1 Ahsa2 AI314180 Ak6 Amd1 Amd2 Ampd1 Ankrd9 Ano5 Apol7b Appl1 Ar Arl3 Arrdc2 Asb13 Asb5 Asb8
Atg4a Atl2 Atp2b3 Atp8a1 Aurka B3galnt2 Bccip Bcl6 Bpgm Cacna2d4 Cacng6 Cacybp Calm1 Casp12 Casq1 Cbr2 Ccdc50 Ccdc73 Cd24a Cd55 Cd82 Cd99l2 Cdc42se2 Cdk19 Cdkal1
Cdnf Cetn2 Chordc1 Cimap1d Cited4 Cldnd1 Cpeb1 Creld1 Crot Cxcl14 Cyp27a1 Ddah1 Ddx19b Ddx3x Dnajb2 Dnase1l1 Drc8 Dusp29 E2f6 Ebag9 Egflam Eif2s2 Enho Enpp4 Eya1
Eya4 Fam131a Fez2 Fhl3 Fn3k Fyttd1 Gcc2 Gdap1 Gm12070 Gm14288 Gm14308 Gm14411 GM15440 Gm15833 GM20503 Gm21985 Gm45062 Gm5537 Gm6560 Gm7336 Gnl2 Gpatch2l Gpr146 Gpr157 Gprc5c
Gpt2 Grm8 Hfe Hmgb1-ps2 Homer1 Hook1 Hr Hsph1 Htatsf1 Impact Ipp Irx3os Isy1 Jak2 Kbtbd12 Kcng4 Kcnj12 Kdg4-ps2 Klhl12 Kmt5a Kpna1 Kpna4 Lgr4 Lifr Lmbr1
Lrrc28 Lrtm2 Lvrn Mad2l2 Map2k6 Mapk12 Metap2 Mettl21c Mettl21e Mib1 Mllt3 Mospd1 Mpp3 Msrb1 Msrb3 Mss51 Mtmr6 Mtr Myl1 Myoz3 Naa50 Nap1l1 Ndel1 Nedd4l Nkain1
Npc1 Nphp1 Ntmt1 Nudt4 Nup210 Ociad2 Odc1 Optn Parp3 Parp8 Pcmt1 Pdcd5-ps Pde4d Phka1 Phkb Pla2g7 Plcd4 Plekha2 Pnpla8 Ppm1l Ppp1cc Ppp1r14c Ppp1r3c Ppp3r1 Ppp6c
Prkab2 Prkca Prss55 Psenen-ps Psmd7 Ptges3l Pvalb Rab10 Rab7 Rabgef1 Rbfox1 Reep1 Rnf144b Rnf170 RP24-258B3.4 Rpl30-ps10 Rprd1a Rps6kc1 Rrm2b Rxrg Sar1b Schip1 Serinc2 Setd7 Sh3bgr
Slc11a2 Slc15a4 Slc15a5 Slc30a2 Slc37a4 Smco1 Smox Sms Smtnl2 Snta1 Sorl1 Spopl Sra1 Ssx2ip St3gal6 Stradb Styx-ps Suox Sypl1 Tars3 Tbc1d19 Tbx15 Polk Themis3 Tiam1
Tlcd4 Tmem233 Tmem266 Tmem37 Tmod1 Tmpo Tph1 Trpm1 Tsc22d3 Tubd1 Ube2g1 Ube2n Ubxn1 Ubxn2a Ucp3 Unc45b Usp14 Usp25 Usp9x Wwp1 Xrcc2 Xrcc5 Zbed4 Zkscan14 Zranb3

Study: GSE134846
